Gene list: CPC006 JHUEM2 6H-chaetocin-0.08
Species: Homo sapiens
Database: Enrichr library LINCS L1000 Chem Pert
Set type: genes differentially expressed after treatment with a drug or compound
Resource: https://clue.io/

Up-regulated or higher (58):
AAK1, AASS, ADAR, ADARB1, AGO2, ANK2, BMP7, CARMIL1, CEND1, CLTA, COPZ1, DICER1, DKFZP434A062, DNTTIP2, DTNA, FAM50B, FERMT2, FOXN3, GPD2, HAVCR1, HERC6, HSP90B1, HSPH1, HUNK, HUS1,
IGFBP1, IL17RC, INVS, ITCH, ITGB3BP, ITPR1, JPT2, KCND3, KCNQ2, KDM4C, KLHL21, LAMB4, LAP3, MELK, NEU2, NOX4, NTRK2, OPRM1, PCDHB17P, PHGDH, PTK2B, RBFOX1, RETREG2, RNF34, RREB1,
SLC26A1, SPDL1, STX1A, TADA3, TBC1D1, WASHC3, WFDC8, ZNF586

Down-regulated or lower (85):
DNAAF2 STAT3 DENR BCS1L CLEC7A LYRM9 C6orf62 AICDA FPGS RFX5 GULP1 APOE GEMIN4 CRYZ BRD4 DHRS9 GPX1 EIF5A ARHGAP35 ZNF821 BRCA2 PHKG2 IL13RA1 EDA FLOT1
BLOC1S1 CTNND1 ARID3B OR10J1 BNIP3L TMEM97 CEACAM1 CSGALNACT2 CALM1 GYS1 CGREF1 NCK2 ARHGAP32 CEP83 BUB1 ASGR2 ZNF160 CPNE6 SPAG7 BAD ATXN7L1 BHLHE40 CTTN CACNA1I ZBTB3
LINC00574 GAL RADX DDX47 DCAF8 GPC4 G3BP1 PDHX FKBP1A CYB5B SUGCT AP3S2 DLGAP1 ARMCX6 HFE ZNF83 NRF1 AUP1 PTPRF APOC4 ITFG2 JADE2 PTPN6 HAND2 CORIN
ASAP3 BLNK ETS2 HESX1 BMP3 DHTKD1 IFNA2 BLMH DST DHRS2
